BRD-K33379087_tivantinib_PC3_24_h_1.11_um
Homo sapiens, Harmonizome dataset LINCS L1000 CMAP Signatures of Differentially Expressed Genes for Small Molecules

Set type: small molecule perturbation
Association: gene-small molecule associations by differential expression of gene following small molecule perturbation
Measurement: gene expression by L1000 assay

Increased expression (41):
1060P11.3, ABL1, ACTN1, ALDH1A1, AURKA, CCNB1, CD14, CD24, CDC20, CPB1, CXCL3, DOCK4, EDN1, EMP3, FGFR3, FOS, GLIPR1, GRWD1, H2BC12L, HACD1, IGKC, IGL, IL7R, KRT7, KYNU,
MRPS30, MSLN, MSRA, PGC, PLK2, POLG2, RHOB, S100P, SERPINA1, SLC27A2, SLC39A8, ST3GAL5, STAT3, TGFBI, THBS1, UBE2S

Decreased expression (27):
SLC5A6 BEX3 COL6A1 DPP4 CDK1 MYO6 MGLL ETV1 UBE2C COL3A1 G0S2 MALL TOP2A BAG3 PLPP3 SLC1A1 GULP1 APOD RGS17 CRYBG1 CCNE2 DCN FBLN1 MMP12 TFPI
MME SNX7
